Gene list: GSE216043 3 V 5 CISPLATIN HUMAN
Species: Homo sapiens
Database: Enrichr library RummaGEO DrugPerturbations 2025
Study: GSE216043
Set type: genes differentially expressed after treatment with a drug or compound
Resource: https://rummageo.com/

Up-regulated or higher (1394):
POLD3 RPS6KA4 ATAD3B STRN AFDN ZNF761 KDM5D TMEM139 FEN1 CBARP CLSPN SYNJ2 TMBIM4 SLC5A6 REPS1 SMC5 CSNK2B PLEK2 TUBB4B ENAH RPLP2 GM2A RBM15 CDH18 AKAP17A
RHOU HOMEZ ZNF292 SLC12A3 MCM7 XAGE3 STARD7 TMEM45B RBM23 STAG3 MTIF3 CCAR1 CDK5RAP2 VPS37B DIP2A EIF5 HNRNPU MPP2 FGF10 SLC2A1 TAB2 CFL2 SDHA CEP295 SLC25A37
LBR CMBL OSBPL11 PGP PTGR3 RAB33B RPL21 EPAS1 NR6A1 RAD23B RRM2 VDAC3 BUB1B-PAK6 POLE3 MED13 BICD2 REEP1 HGSNAT MED6 DERL1 SRC HSPH1 DUOX1 MYO6 CCDC59
CHRM5 ARSK BTG1 INSL4 ASXL1 HIC2 CDV3 LRP10 ARHGEF12 C1orf198 ZBTB38 TMEM52B TDG MMP14 ATG12 SLC7A5 SMNDC1 LIN28B NECTIN4 FRG1 NENF PDPK1 SP3 CA12 ETV7
TSPAN5 UFC1 STK38 PRP4K SLC35F2 CSF1R TLE3 RAB11FIP1 MYCBP2 ABHD5 FYRD1 CHGA PPP2R5A UFD1 NFKBIA RABL6 CNTNAP2 NRDE2 PSMD5 SLC44A2 GRHL2 TAF8 RAB22A EFNB2 RIPOR2
CAPN2 MTMR2 RAB11FIP4 PA2G4 NPAT IL36RN COX20 CSAG3 DGKD LRP2 XRN2 TPT1 MAGEA12 KIF11 TM7SF3 RB1 SACK1H ZMAT2 AGGF1 SETD3 IRF2BP2 EZR FTH1 FRMD4A YTHDF1
TMEM245 SMARCC2 CEP104 SUMO2 ATP6V0E1 CEP57 GSK3B MITD1 SUN2 TCAF1 DYRK1A ATP5F1D MRPS34 COL27A1 RPLP1 B2M MYL9 ATAD2 C6orf52 GAN SPATS2L SFTPD BAHCC1 SLC7A7 PDCD6
CMTM8 CDKN1B ASPM LMNA PRRC2C KIF13A SAFB2 USP47 S100A14 PRPF40A MXI1 ANPEP GPANK1 PDGFB CMTM3 SRP14 METTL8 GULP1 SOD1 PERP PABPC4 ZNF148 FBXW2 KPNA3 UBN1
CCP110 SEPTIN11 DDX19A ISY1-RAB43 TKTL1 PPARG RPL14 CLIP1 KMT2C MSL2 CTSF SLC28A3 PPM1D SKIDA1 ABHD17A NHERF1 COMMD6 UBXN1 LIMS1 DLAT DYNLT3 SRPK1 DSG2 CIP2A WBP4
TRPM2 LAMB1 PTTG1IP TMUB2 OSR2 COBLL1 PPP1R13L AFTPH SREK1 MED12 CENPE LRRFIP2 CYP3A7-CYP3A51P IQGAP1 SUPT20H MYH9 EPS8 KLHDC10 HOMER1 C6orf132 UQCR11 LMAN1 MRGPRX1 WDR1 DYRK2
LAMA5 PTPRE TMEM94 TBC1D9 CNOT2 NAA35 BAZ1A DHFR SRRT HEXB SRSF4 MAP3K7 MZT2A SFMBT1 PINK1 MAN1A2 USP15 KRT19 ADAM9 SMIM14 C6orf62 PMEL LRRC1 WBP1L MRNIP
ATP11A NBPF1 BIRC3 HDGF APOLD1 GPD2 TRMT6 ALG11 ARHGAP18 SFT2D2 RPL15 TRIM4 ELF3 STON2 CMTM4 UBASH3B EPM2AIP1 RPS19 NR3C2 GATA2 CHMP1B ACTG1 FYB1 ATP2C1 ABCF2
ROCK1 TMEM165 GCSH BRCC3 DRAM1 MYOF PDIA5 MSX1 CARHSP1 HTATIP2 PAWR UBA2 LY6G6C MPEG1 LAMP2 PTPN3 NCOA6 AP5M1 DUS3L TAF3 EGFR ARPC2 BEND6 TLN2 CCND1
PEG3 CNDP2 FRS2 ALAD MRE11 RDX NSD2 DNAJB14 SMARCA2 NSA2 PUS7L FHL2 RPS16 MEPCE CHKB TNIP2 LUC7L3 INCENP NDUFA6 GPATCH4 NAB1 RXRA WTIP PAX9 DIAPH3
GGCX PLEKHA6 FAM76B TUFT1 MTUS2 MAPK14 SLC25A21 TANC2 NUP50 KIF25 USH1C PPM1G FCGR1A HMGB2 EMX1 TRERF1 GPR157 OSBPL10 TRIM5 ZNF331 LAMA1 FAM161B ZBTB43 JTB MITF
TBX3 PRPF6 MCPH1 LARP7 TNPO1 TENT5A CDC25B LRRC58 PALS1 MNMIP1 ING3 MYL11 LIMA1 WDR64 GTF2F2 DLX3 GTF3A S100A10 TOPBP1 ZNF280A S100A11 ZNF367 FECH GTSF1 CRYAB
RBM42 LYPD2 PIK3C2G NUBP2 DUS4L-BCAP29 PHLDA3 GUK1 BRCA2 BLVRB FXYD3 P3R3URF-PIK3R3 BHLHE40 LY6G5C C21orf58 BNIP3L UFM1 STK17B SF3B2 TDRP MKI67 TBC1D15 ICE1 COX5B HES2 CENPQ
CREBRF CCDC137 PPME1 FBXL3 AMOT CENPF ITPRID2 BCAR1 NFATC2IP MIURF COPS6 PPP2R5E SGO1 ENOSF1 NIPBL RBM26 RPS29 LHFPL3 STYXL2 ALPP CAB39L TET2 SLC40A1 ABCF1 SACK1B
TNIK SNX6 SOS1 STEEP1 LEP ADGRG1 SUCLG1 ZNF385A COG1 CMTM6 NLRP2B SEPTIN14 BBX EME2 ENTPD1 COMMD3-BMI1 PROM2 TBC1D20 TOX4 CLDN4 AHNAK WNT6 YWHAH AGPAT5 VGLL1
CCT3 LYN SH3TC1 CCNE1 SLC9A7 BCAP31 PPL LAD1 UBAC1 PPP1R15B TMPRSS13 C2CD2 HIVEP1 HLA-DRB3 NAT8 PPP1R10 KRT24 PROZ BZW1 PSMD12 MPO TRIP12 MGAT4A CHCHD10 SRSF5
NPPB FOXRED2 NCAPH IRAK1 EXOSC4 SUGT1 WDR97 UTRN FAABTP RAD51C HSPE1 EEF1B2 ATMIN ZNF845 CCND3 CORO1C DUSP16 ANKRD33B TMPO FRY HBG1 TLK1 FBXO25 PRR5 TFCP2L1
TPM1 TYRO3 ZNF703 SQSTM1 ISM2 TEAD1 DGCR8 MUC15 PAQR8 ANP32A HTRA4 TIMP2 ARID3A PLXNA3 MICALL1 TBC1D4 NUP155 SEPTIN8 BEST1 PLAC8 PIKFYVE LAMB3 PLEKHA3 LRTOMT NUSAP1
TPX2 SERTAD1 ZFR NIN CALM1 PDE4DIP PLEKHG3 ANKRD49 NCOA3 TIMM10 POLA2 KEAP1 XRCC5 PLS1 ATP1B3 PIWIL3 CEP350 CTSH NPEPPS ARPC1B COA6 RAP1B CKAP2 SNX18 ASPH
CISD2 KHSRP HAND1 DAB2 RPS21 TGFBR3 RFC3 EXOSC8 HNRNPAB SMCHD1 HNRNPM SND1 SGPP1 SPOP EPN3 LMF2 YES1 TGM1 ESRP2 MESD CDK19 MBNL1 RHOBTB2 TIMM8B MED4
APLP2 GLB1 CD99L2 MUC16 CXorf49B DNPEP MRPS27 DROSHA SMAD5 DLX6 DVL3 BORCS7 AGFG1 PIAS4 LRP12 DLX5 CCDC14 NAP1L1 ACTN4 TNFRSF19 TRPM6 HEPHL1 GPRC5A LY6D GPS2
TMOD3 BAG1 CCDC127 DENND1A WNT7B ZHX1 RBM22 STT3B DGAT1 SMOC2 MYD88 MRPS31 MED17 ACKR3 TUG1 GK5 PITX1 FAM120AOS SMPD3 DLC1 MPIG6B ZNF114 TMC8 RELL1 KAT14
DAAM1 AMOTL1 EDA2R DYNC1LI1 USP3 ETS2 ABCC5 UPK2 RTN4 ACTR1B BAZ1B ANKRD2 HOXC9 HOXC6 VGLL4 CCT5 SIGLEC15 TMEM123 EED SIL1 SERPINB9 LLPH TBC1D12 MRRF ATP5F1E
GTSE1 VPS36 ARHGAP10 DLX4 SYNJ1 BRD9 CUL4A ANP32B NIBAN2 TARDBP GMNN NOSTRIN PLEKHF1 SLC11A2 IRX2 TFAP2C ARL4C BKGD H3-3B NPB INAVA CTSL YBX1 LRRFIP1 SULT2A1
PBK SPRYD7 ZNF800 TBL2 NAA50 KATNBL1 COLEC12 GATA6 AKT1S1 CDC37 UBE2G2 MSX2 CBL TMED7-TICAM2 DSPP ARPC5 RBMS1 POTEE SYNPO TBL1XR1 ZNF395 AGAP3 PHACTR2 RBM41 TNFAIP8L2-SCNM1
GNS UBE2Q1 OLR1 THUMPD2 TMEM106C CHEK2 CCDC125 SCAMP4 MRPS5 DPEP2 FBL OTULIN MARCHF6 KLHL5 OSTM1 HTATSF1 ARHGAP5 WRNIP1 ZBTB7A HES7 CASP4 FAM13A RBM15B ANKRD9 OTX1
B3GAT2 ERGIC3 PRC1 DDX59 PTPN14 UBE2J1 ADAM18 EIF3L FLVCR2 NPIPA3 PURA YAF2 HSP90AA1 TOB2 HELZ S100A13 BAG2 ZNF37A RPS20 PKN2 HACD2 RASSF3 CDKN2C PDE12 POLH
RANBP1 GALNT1 TRIO CENATAC USP49 CLPTM1L PTER CASP8AP2 ATP13A3 AKR1B1 LRRC61 MFAP1 HP1BP3 SLC12A2 KALRN TLE4 TSC22D1 HOXB7 CENPX WWC1 GOLGA4 MRFAP1 FMR1 CDK2 CLIC3
CCNG2 PXDN C11orf52 CPM PGF TXNRD1 SOCS6 UBALD2 BAIAP2 SLC30A1 PRKAR1A TRIM13 MUC1 UBL4A N4BP2L2 SLC35E3 ZNF664 FKBP1A TFDP2 MAPK3 ASAH1 KDM5B SMIM13 ZFY BTBD7
CGN DIDO1 IKZF2 ATP6V1B1 AAK1 UBE2H AMOTL2 EIF1AY NDUFA11 THOC1 HOOK1 FBXW5 USP9Y MAP2K7 DNAJC5 CCDC117 CHD7 ITPRIPL2 CTDSPL SIRT7 SEPTIN7 SRSF6 INTS6 KLK6 MBNL3
RAB21 STK24 ACTR3 BATF DCAF16 CCNT1 POTEF SCAF11 ZACN MAGEA3 DNAJC21 SERINC1 HMGN2 FAM89A PTP4A1 FTL ICA1L KLHL36 LOC112694756 TGOLN2 LMOD2 MYC TENM3 LTO1 PRTG
GSR PDS5B ERVW-1 PCLAF SERTAD4 POMP KRT8 HPS1 LSMEM2 LMNB1 RPL37 CLDN15 UMPS OBI1 SLC5A3 C9orf40 ANKRD36 CWC15 GRAMD2A MED12L DSTN ARHGAP21 CUL1 CDX2 TNFSF10
SATB1 FAM91A1 P2RX7 NSD3 HTD2 KCNV1 NDFIP2 PARVA PSMB7 ANKHD1 SF3B1 MTUS1 FOLR2 ACTG2 FOXO6 RNF139 CREB1 PEX26 SYNE2 CSAG1 SDC1 EMP2 DRC7 CUL5 BCL9L
UBE2K ATP6V1A SLCO4A1 CUTA LARP1 PAFAH1B2 SNAI2 VWA1 S1PR2 CHD3 VNN2 ZBTB35 U2AF2 HOXC13 CANT1 TIMMDC1 FDX1 ALPG TNKS2 FOXG1 ELOF1 ANKRD6 MBNL2 RAB6A RREB1
TAF1D BRIX1 RPS4Y1 EFNA1 BLNK MCM3 CRTC3 PRR20E IL6ST TINAGL1 ZBTB44 KDM3A CCDC47 TNFSF14 HEG1 PPP1R12A CELF1 ASB6 RBM47 BAG5 CNRIP1 KTN1 HNRNPR MGLL YY1
RABL3 YPEL5 TMEM184A RAB2A SLC16A3 DIS3 USP40 NUP58 PNN GIGYF2 PGC NOP56 SLC49A4 RPS23 CCBE1 CEP126 NT5DC3 PTBP3 S100P MPZL1 CYP19A1 ZFP36L1 NUP107 CDKN2A NEDD9
GNA11 C2orf72 NRIP1 LMBRD2 DNAJC9 ODR4 NCAPG SLC7A2 MDM2 CCDC92 XAGE2 TFDP1 NKAPD1 FASTKD5 SEC14L4 ZDHHC14 YAP1 SPTAN1 PTK2 PRR15L DAG1 RBM25 NCOA7 SHTN1 SNU13
USP21 CEMIP2 GTF2F1 SDC4 ERVV-1 BPNT2 ECM1 CCDC38 IPO8 COL21A1 AEBP2 POLR2J3 FXYD4 ERO1A TAF11 THOP1 RPL22 CALHM4 PPFIA1 WWC3 SNX27 KDSR IMPA2 HDHD3 TRAM2
ZNF750 THSD7A RFK LMBRD1 SLC6A15 FIGN CWF19L2 HOOK3 SGMS1 ZNRF3 MRPL11 TMEM185B PXDC1 ATG2A FOXD4L3 LARP4B TPD52L1 SLC44A3 TCERG1 FBXO9 ZFHX3 RUNX1 SLC27A6 CYRIB EEA1
S100A2 VPS72 MTSS2 SH3GL1 NBPF14 GREB1L CTSV ST13 C1QL3 RIPK1 PDS5A LAMC1 SLC2A3 CCNB1 PHPT1 PFKP DEK SNF8 ANP32E ARRDC3 TCEAL4 WLS RAI14 BCLAF1 RAB30
ARL6IP1 RAD21 ANXA2 ARHGEF17 PSMC3 UXT ISYNA1 LUC7L LIMK2 BIN2 NDC80 OSGIN1 PKIA UBA52 REV1 SLC16A10 MIMS1 TCEAL9 B3GNT2 MAMDC4 PPP4R1 SH3BP5 ZFC3H1 FBXW7 KLF6
NSFL1C TSPAN14 WDR43 PMEPA1 ZNRF1 SLU7 POGK DDX3X METRNL SH3GL3 COL12A1 VAPA NFKB1 NDUFS6 ZBED1 DNASE1L1 SMAP1 DDX17 APEX2 MALT1 HRNR SIRAL2 RNASEH2B RBPJ JAG2
MAGEA6 PIP5K1B GASK1B IRX4 SRRM2 DPF3 TTC14 CCDC142 UTY GPR37 PCF11 DPEP3 CXorf65 RAB3IP PROSER1 TFF1 VAMP8 PSMF1 NBPF10 GNB4 PPP3CA PALLD TJP2 CCNYL1 KIF20B
TAOK3 ACKR2 MACROH2A1 PDLIM1 QKI TMEM191C KCNJ13 KCNN4 PPP4R2 MIDEAS TFAP2A ZG16 ZNF646 S100A7 NCOA1 ITGA5 NUCKS1 HOXB4 PAPOLA TINCR C19orf12 TPR TSHZ1 TTC7A PKP4
RNF149 AGER OR8D1 DYNLL2 RNF17 OSBPL3 CCT2 MAP7 TMLHE PLIN2 CAND1 HMGXB4 RAP2B RAB14 OLFML1 ZFP91 VPS4B ZNF701 QRSL1 YEATS4 PCNT LGALS16 NDUFV3 CTNNAL1 FAM120A
KIAA2012 NPC2 DHX34 CHRAC1 PEAK1 CENPB KRT18 DAXX KRT7 KPNA2 CNOT9 NR2F2 RBM39 ANO6 LHX4 ERC2 NKD2 NBPF6 CMC4 FOXO1 SFXN4 DND1 ASAP1 CTCF SLC7A8
SLK ST3GAL1 TMCO1 FAM107B CRYBG2 LRCH1 KLF3 IDH2 RPL8 TSPAN8 ASCL2 ZC3H12C ZC3H13 RC3H1 CREBZF HECW2 SPPL2A KMT2E TMEM131 PPP1CA PRR19 RYR1 SMC3 HLCS PSMC1
BASP1 CALD1 CCNF ATP6AP1 SNRNP25 ITM2C SERTAD2 MZT2B KRR1 ESD MORN3 LRP6 LHFPL2 NPNT FAM217B MFHAS1 TMPRSS2 TACC1 FZR1 DDX3Y MYO1B RAPGEF2 LDHA TPM3 SET
DTX4 GATA3 ITSN2 GSPT1 ARHGEF40 NEURL3 EZH2 INIP C1orf56 GXYLT1 PICALM RPGRIP1 PKM SUPT16H CEP78 APOD TTC9 TES STARD10 DPP9 ATP11C RGS16 GOLGB1 SLC25A23 KHDC1L
RAB31 RPS2 TPM4 GRM4 CADM1 BRD2 SH3GLB2 TRIP10 LATS2 CHD8 LAMP1 POMK EPS8L2 PRSS8 ODAM KCTD12 E2F2 JDP2 TMEM217 B4GALT1 SNAP29 ELF4 PSMD2 TOR1AIP2 ANGPT2
CDK11B SLC6A19 NDRG1 MORC4 SLC25A36 CPSF6 SCRT2 ATP8B1 MED10 NOP14 CDH24 UCHL3 CRACDL SORBS3 RBBP8NL DSC3 TMC1 REV3L MEIS2 SPART SLC6A12 PTGES POM121C CSNK2A2 AKAP12
DPF2 ACER3 HAVCR1 MED19 MYH15 PTN CUL3 CDC73 ACIN1 NFRKB BIRC2 INO80B FNIP2 EXPH5 TNFAIP8 KANK4 SLC7A4 CRYBA2 PAQR4

Down-regulated or lower (1518):
A1BG, AACS, AARS1, AASS, ABI3, ACAD11, ACADS, ACLY, ACO1, ACOT7, ACOT9, ACOXL, ACTR8, ACVRL1, ADA, ADA2, ADAMTS12, ADCY1, ADCYAP1R1, ADD2, ADGRL1, ADGRL2, ADH5, AFF2, AGBL1,
AGO1, AGPAT3, AGPAT4, AHCY, AIFM1, AIFM2, AIPL1, AJAP1, AK3, AK4, AKIRIN1, AKNA, AKR1A1, AKR1B10, ALCAM, ALDH2, ALDH3A2, ALDOC, ALKBH3, ALPL, AMN1, AMPH, AMZ2, ANAPC16, ANKRD18A,
ANO4, ANOS1, ANXA6, AP2B1, APBA2, APBB1, APOBEC3D, APOBEC3F, ARAP3, ARC, ARFGEF1, ARG2, ARHGAP4, ARHGEF25, ARL10, ARL3, ARL4A, ARL4D, ARMC1, ARMCX2, ARMCX3, ARMH4, ARPC4-TTLL3, ARRB2, ARSI,
ARSL, ART5, ARTN, ASCC1, ASCL1, ASH2L, ASL, ASNS, ASPHD2, ASRGL1, ASS1, ATF7IP, ATG4C, ATG4D, ATIC, ATP1B2, ATP2A1, ATP2B3, ATP5F1B, ATP5PB, ATP6V1E2, ATP8A1, ATP8B3, ATPAF1, ATPAF2,
ATRX, AUTS2, AZIN2, B3GALT5, B4GALNT1, B9D1, BACC1, BACE1, BACE2, BARX1, BBS2, BBS7, BBS9, BCAS2, BCAT1, BCL11A, BCL11B, BCL7A, BDH2, BEND4, BEND5, BEX2, BEX5, BICD1, BLOC1S2,
BLVRA, BMP4, BOK, BOLA1, BRINP1, BRK1, BRSK2, BRWD3, BST2, BTF3L4, BTN2A2, BUD23, C11orf71, C17orf75, C19orf85, C1QTNF2, C1R, C1RL, C5orf63, C8orf34, C8orf88, CA4, CA8, CAAP1, CACHD1,
CACNA1G, CACNA2D2, CACNA2D3, CACNB3, CADM2, CALB1, CALCOCO2, CALM3, CALY, CAMKV, CAMLG, CAMTA2, CAPN13, CAPN5, CAPRIN2, CARD11, CARM1, CARS1, CASC3, CAVIN1, CAVIN3, CBR1, CBR4, CBX6, CCDC107,
CCDC112, CCDC124, CCDC136, CCDC15, CCDC152, CCDC172, CCDC181, CCDC69, CCDC80, CCDC88A, CCL2, CCNA2, CCNB1IP1, CCND2, CCNJ, CCNJL, CCT4, CCT6A, CD177, CD200, CD24, CD52, CD58, CD79B, CD81,
CD83, CD9, CDC50B, CDCA7L, CDCP1, CDH15, CDH2, CDH8, CDIP1, CDKL2, CDKN1C, CDRT4, CECR2, CENPV, CERK, CERS1, CERS6, CERT1, CETN3, CFDP1, CFH, CHAC1, CHCHD2, CHD1L, CHEK2,
CHGA, CHIC1, CHLSN, CHMP2A, CHN1, CHODL, CHRDL1, CHRNA3, CHST1, CHST11, CHST12, CHST15, CHST2, CHST6, CHST8, CIMAP3, CIRBP, CISD3, CKAP4, CKB, CLDN10, CLEC2L, CLEC4D, CLIP3, CLN5,
CLSTN1, CLSTN3, CMAS, CNBP, CNFN, CNIH4, CNMD, CNN3, CNNM1, CNPY2, COA1, COL13A1, COL18A1, COL23A1, COL26A1, COL4A5, COL6A1, COL6A2, CORIN, COX11, COX15, CPE, CPLX1, CPT1A, CPXM1,
CR1L, CRABP2, CRBN, CREB5, CRIP2, CRIPTO3, CRMP1, CROCC, CRYM, CSDE1, CSE1L, CTBP2, CTDSP2, CTHRC1, CTNNBIP1, CTNND2, CTPS2, CXADR, CXCL12, CXXC1, CXXC4, CYB5A, CYCS, CYP1B1, CYP2R1,
DBN1, DBNDD2, DBNL, DBT, DCAF12L1, DCAF13, DCLK1, DCP1B, DCPH1, DDIT4, DDX43, DECR1, DENND10, DENND2C, DENR, DEPTOR, DES, DFFA, DGCR6L, DHCR24, DHRS4L2, DHTKD1, DHX33, DIAPH2, DKK3,
DLK1, DMAC1, DMKN, DMRTA1, DNAAF3, DNAJC12, DNAJC15, DNAJC18, DNM1, DNM1L, DNMT3A, DNMT3B, DNTTIP1, DPF1, DPH5, DPPA4, DPPA5, DPYSL2, DPYSL3, DRAXIN, DRC11, DRD1, DSCAML1, DTD1, DTX3,
DYRK4, ECD, ECEL1, ECH1, ECI2, ECPAS, EDA, EDARADD, EDEM2, EFEMP2, EFNA2, EFNB3, EGR1, EHD2, EHD3, EHHADH, EID1, EIF1, EIF1AX, EIF2S2, EIF2S3, EIF3A, EIF4A1, EIF4A2, EIF4EBP1,
EIF4EBP2, EIF4G3, ELAC2, ELFN1, ELOVL4, ELOVL5, EMB, EMC10, EMG1, ENO1, ENO2, ENPP1, ENPP4, ENPP5, EPB41, EPB41L2, EPDR1, EPHA1, EPHA4, EPHB1, EPHB2, EPHX3, EPOR, ERGIC1, ERICH2,
ERVMER34-1, ETFRF1, ETV1, ETV4, ETV5, EVC2, EXOSC7, EXOSC9, EXT2, EXTL2, F8A1, FAAH2, FABP5, FABP6, FAHD2B, FAIM2, FAM131B, FAM171A1, FAM174B, FAM216A, FAM222B, FAM229B, FANCD2, FAT4, FBLIM1,
FBLL1, FBP1, FBXO11, FBXO16, FBXO17, FBXO2, FBXO43, FBXO44, FCHSD1, FERMT2, FGD4, FGF13, FGF18, FGF19, FGF4, FGFR1, FGFR3, FGFR4, FIMP1, FKBP1B, FMC1-LUC7L2, FNDC4, FOXA3, FOXH1, FOXL2,
FOXP1, FRAT2, FSTL1, FSTL4, FTSJ1, FUBP1, FXYD6-FXYD2, FYN, FZD7, G0S2, GABARAPL1, GABBR1, GABRA5, GABRB3, GAD1, GAD2, GADD45GIP1, GAL3ST3, GALNT12, GALNT14, GALNT8, GALP, GAP43, GARIN5A, GARS1,
GAS7, GASK1A, GBA3, GBGT1, GDAP1L1, GDF15, GDF3, GEMIN8, GET4, GFM1, GFPT1, GFPT2, GGCT, GINS2, GJA1, GLG1, GLI2, GLO1, GLT1D1, GMPR, GNAI2, GNAI3, GNAZ, GNG7, GNPDA1,
GOLGA8N, GOLIM4, GOLPH3L, GPAT2, GPBP1L1, GPC3, GPC4, GPC6, GPM6B, GPN3, GPNMB, GPR160, GPR162, GPR27, GPR3, GPR62, GPRC5B, GPRC5C, GPT2, GPX1, GPX3, GPX8, GRB7, GRIA1, GRID1,
GRIK4, GSPT2, GSTO1, GSTO2, GTF2IRD1, GTF3C1, GUCA1ANB-GUCA1A, GYG1, H1-1, H1-3, H2AC4, H2AJ, H3Y1, H4C15, HACD1, HAS2, HDAC3, HDAC7, HDDC3, HDGFL3, HDX, HELZ2, HERC2, HES6, HEY2,
HHLA1, HIPK1, HLA-A, HLA-B, HLA-C, HLA-DRB1, HLA-DRB3, HLTF, HMGA2, HMGCL, HMGN3, HMGN5, HMX1, HNRNPDL, HOMER3, HOXA13, HOXB1, HOXB13, HOXB2, HPGD, HPN, HRH2, HRK, HS1BP3, HS3ST3A1,
HSP90AB1, HSP90B1, HSPA5, HSPB1, HTR1D, HUS1, HVCN1, HYCC1, HYI, IBTK, ICA1, ID1, ID3, ID4, IDH1, IFFO1, IFI16, IFI27L2, IFIT5, IFITM1, IFITM2, IFITM3, IFT52, IFT56, IFT57,
IGDCC3, IGFBP3, IGFBP4, IGFBPL1, IGLON5, IGSF21, IL23A, IL32, IL4R, INA, INHBE, INKA2, INPP5D, INPP5F, INPP5J, INSYN2B, INTS6L, IPCEF1, IQGAP2, IRF4, IRGQ, IRS1, IRS2, IRS4, IRX1,
ISG15, ITM2C, ITPR2, IZUMO2, JADE1, JAML, JARID2, JMJD1C, JMJD7-PLA2G4B, JPH1, JPH3, JUN, KAT7, KATNAL1, KAZALD1, KCNA5, KCNE3, KCNJ12, KCNJ8, KCNK15, KCNK6, KCNN1, KCNQ1, KCNQ2, KCNS3,
KCTD10, KDM4A, KDR, KHDC3L, KIF15, KIF1A, KIF1B, KIF1C, KIF5C, KIFBP, KIRREL1, KIRREL2, KLF7, KLHDC8B, KLHL4, KLK13, KLKB1, KLRG2, KREMEN2, KRT81, KRTCAP3, KYAT1, L1TD1, LARP1B, LARP6,
LARS1, LASP1NB, LDB2, LDOC1, LEFTY1, LEFTY2, LGALS1, LHFPL1, LHFPL3, LHX8, LIM2, LIMD2, LIN28A, LINGO1, LINGO2, LITAF, LLGL1, LMCD1, LMO4, LOC102724560, LONRF1, LOXL1, LPAR1, LPAR3, LPAR4,
LRCH2, LRIG3, LRP3, LRP8, LRRC32, LRRC4B, LRRC8C, LRRC9, LRRK1, LRRN1, LTA4H, LYPD1, LYPD6, M1AP, MACF1, MAD2L2, MAGEB2, MAGED2, MAGED4, MAGED4B, MAGEH1, MAGEL2, MALSU1, MAN1C1, MANF,
MAOB, MAP1B, MAP2K3, MAP3K13, MAP3K21, MAP4, MAP4K1, MAP7D3, MAP9, MAPK1, MAPKAP1, MAPKAPK3, MAPRE2, MARCKS, MARCKSL1, MARS1, MBTPS2, MCAM, MCCC1, MCRIP2, MDK, MECR, MEGF10, MEIOB, MEIS3,
MFAP2, MFSD2A, MGST1, MICA, MICOS10, MICOS10-NBL1, MID1IP1, MID2, MIEN1, MIMS2, MKRN1, MLEC, MLF1, MLXIP, MLXIPL, MMAB, MMP15, MMP16, MMP24OS, MMP9, MN1, MNS1, MOGAT3, MPHOSPH9, MPP2,
MPP3, MPV17L, MRC2, MRI1, MRPL10, MRPL17, MRPL42, MRPL51, MRPS23, MRPS35, MSH6, MSN, MT1A, MT1E, MT1F, MT1G, MT1H, MT1M, MT1X, MT2A, MTA3, MTCH1, MTF2, MTFR1, MTHFD2,
MTREX, MUC12, MYEF2, MYLIP, MYO10, MYO1D, MYO3A, MYOCD, N4BP1, N4BP3, NAA38, NACAD, NAE1, NAGA, NANOG, NAP1L2, NASP, NBDY, NCAPG, NCBP2AS2, NCS1, NDC1, NDN, NDUFA7, NECAB1,
NEFH, NEFL, NES, NETO2, NFASC, NFATC4, NFE2L1, NGFR, NGLY1, NHS, NIBAN1, NIPSNAP1, NKD1, NKX1-2, NKX3-2, NKX6-1, NKX6-2, NLE1, NLGN1, NLGN2, NLRP7, NME4, NMT2, NMU, NODAL,
NOL4L, NOP10, NPIPA5, NPL, NPPC, NPTX2, NR4A1, NR5A2, NREP, NRIP3, NRK, NSD1, NSRP1, NT5DC2, NTS, NUAK1, NUDCD1, NUDCD3, NUDT11, NUDT16, NXF2, NXF2B, NXN, OAZ2, ODF2L,
OLFM1, OLFML3, OLIG2, ORAI1, ORAI2, ORC6, OSBPL5, OSBPL7, OTX2, OXCT1, P2RX1, P2RY1, P4HTM, PABPC4L, PACS2, PACSIN1, PALD1, PALS2, PAPPA2, PAPSS2, PARM1, PARP1, PARP14, PBDC1, PBX1,
PCBD1, PCDH10, PCDH18, PCDHB12, PCDHB15, PCDHB16, PCDHB5, PCDHGC3, PCED1B, PCIF1, PCK2, PCNX2, PCOLCE2, PCSK9, PDE6G, PDGFA, PDGFRA, PDK3, PDLIM4, PDZD11, PDZD4, PDZRN3, PEBP1, PELI1, PELP1,
PER3, PEX5, PGAP6, PGGHG, PGM1, PGPEP1, PGRMC2, PHACTR4, PHB1, PHB2, PHF21B, PHGDH, PHKG1, PHLDA1, PIAS2, PID1, PIGL, PIGO, PIK3AP1, PIK3R5, PIM2, PIMREG, PIPOX, PITPNM2, PKN1,
PLAAT3, PLAAT5, PLAT, PLCH1, PLEKHA5, PLEKHB2, PLP1, PLSCR1, PMAIP1, PMEPA1, PMP22, PNMA8A, PODXL, POGLUT2, POLE4, POLR1F, POLR2C, POLR2K, POLR3A, POMC, PORCN, POU3F1, POU5F1, POU5F1B, PPIC,
PPP1CC, PPP1R1A, PPP1R1B, PPP1R26, PPP2R2C, PRAC1, PRDM14, PRDX4, PRELID1, PREX1, PRICKLE1, PRIMA1, PRKAR2B, PRKCA, PRKCB, PRKCQ, PROCR, PROK2, PROM1, PRPF40B, PRPH2, PRPS1L1, PRR13, PRRX2, PRSS12,
PRTFDC1, PRUNE2, PRXL2B, PSAT1, PSIP1, PSMB6, PSMD11, PSMD9, PSPH, PSRC1, PTBP2, PTCD2, PTGES3, PTGR1, PTGS1, PTK7, PTMA, PTP4A3, PTPMT1, PTPN12, PTPN13, PTPN5, PTPN9, PTPRN, PTPRS,
PTPRZ1, PVR, PXDN, PYCARD, PYGB, QDPR, QPRT, RAB32, RAB34, RAB39B, RAB3B, RAB43, RAB6B, RAC2, RAD51, RADIL, RALA, RAN, RAP1GAP, RARRES2, RASA3, RASD1, RASGEF1A, RASL10B, RASL11B,
RASSF4, RAVER2, RBBP7, RBMX, RBMXL1, RBP1, RBPMS2, RCAN2, RCN1, RDM1, REEP2, REEP6, RESF1, REST, RET, RFC2, RFLNB, RFT1, RGS10, RGS2, RHBDD1, RHOQ, RHOT1, RIBC2, RIIAD1,
RIMKLB, RMDN1, RMND1, RMND5B, RNASE1, RNASEH2A, RNASET2, RND2, RND3, RNF114, RNF187, RNF216, RNF41, RNF7, ROBO3, RPA3, RPF1, RPL22L1, RPL23, RPL26, RPL39L, RPL41, RPL5, RPRM, RPS6KA2,
RPUSD3, RPUSD4, RRM2B, RSBN1, RSPH10B2, RSRC2, RTL8B, RTL8C, RTP1, RUNX1T1, SALL1, SALL2, SALL3, SAMD5, SAMHD1, SARS1, SAT2, SBK1, SCAF1, SCAMP1, SCAMP5, SCARA5, SCARB1, SCCPDH, SCG2,
SCG3, SCGB3A2, SCN4A, SCN5A, SCNN1A, SCO1, SCOC, SCRN1, SDC2, SDC3, SDR16C5, SEC13, SELENOH, SEMA6A, SENP2, SEPHS1, SEPTIN3, SEPTIN5, SEPTIN6, SERBP1, SERF1B, SERINC3, SERINC5, SERPINE2, SESN3,
SETD5, SEZ6L2, SF3A3, SF3B5, SFRP1, SFRP2, SH3BGRL3, SH3GLB1, SH3RF3, SHC2, SHC3, SHF, SHMT2, SHPK, SIKE1, SIX1, SIX2, SIX3, SKIL, SLC10A4, SLC12A5, SLC16A2, SLC16A9, SLC17A9, SLC19A1,
SLC23A1, SLC24A5, SLC25A11, SLC25A16, SLC25A37, SLC25A39, SLC25A42, SLC25A46, SLC30A3, SLC35A5, SLC35E4, SLC35F1, SLC35F3, SLC37A4, SLC38A1, SLC43A1, SLC47A1, SLC4A1AP, SLC4A7, SLC4A8, SLC5A9, SLC6A8, SLC7A1, SLC7A3, SLC8A2,
SLCO1B1, SLCO3A1, SLCO4C1, SLCO5A1, SLFN12, SLIRP, SLITRK4, SLX9, SMARCA1, SMARCA4, SMARCC1, SMARCE1, SMCO4, SMIM10, SMIM10L2B, SMIM18, SMIM7, SMOX, SNCB, SNN, SNRPD2, SNRPF, SNRPN, SNTA1, SNURF,
SNX21, SNX7, SNX8, SOCS4, SORL1, SOX18, SOX2, SOX21, SOX9, SP4, SPAG7, SPARC, SPATA6, SPCS1, SPINK2, SPINK5, SPOCK1, SPON1, SPRED1, SPRY4, SPRYD4, SREBF1, SRPX, SRSF12, SSR3,
ST3GAL2, ST6GAL1, ST6GALNAC3, ST6GALNAC4, ST6GALNAC5, STAB1, STAC2, STAT3, STAT5A, STK38L, STK39, STOM, STOX2, STRIP1, STX8, SURF6, SUSD2, SUSD3, SV2A, SYAP1, SYNGR1, SYT10, SYT13, SYT14, SYT6,
TAC4, TAF13, TAFA5, TARS1, TBC1D16, TBC1D23, TBCA, TBCB, TBKBP1, TBL1X, TCEA1, TCEAL8, TCF7, TCF7L2, TCL1A, TCN2, TDRD5, TENT5B, TERF1, TEX30, TFAP2B, TFB1M, TFPI2, THEMIS2, THRA,
THY1, TIMELESS, TIMP1, TIMP4, TLCD5, TLL2, TLR4, TMC6, TMEFF2, TMEM120B, TMEM161A, TMEM200B, TMEM216, TMEM232, TMEM271, TMEM35A, TMEM47, TMEM53, TMEM92, TMEM98, TMSB15B, TMT1B, TMTC1, TNFRSF10A, TNRC6C,
TOLLIP, TOMM5, TOMM7, TOX2, TOX3, TP53I11, TP53RK, TPSG1, TPST2, TRABD2B, TRAF5, TRDN, TRIB2, TRIB3, TRIL, TRIM2, TRIM24, TRIM25, TRIM26, TRIM44, TRIM47, TRIM58, TRIM61, TRIML2, TRNP1,
TRO, TRPV4, TSC22D3, TSFM, TSPAN13, TSPAN18, TSPAN2, TSPAN33, TSPO, TSR2, TSTD1, TTC19, TTC39B, TTC4, TTLL1, TTLL7, TUB, TUBA1A, TUBB2A, TUBB2B, TUBB4A, TUNAR, TUSC1, TXLNG, TXNDC12,
TXNDC15, TXNDC17, TXNIP, UACA, UBE2D2, UBE2V1, UBXN11, UCHL1, UCP2, UGCG, UGP2, UGT3A2, UGT8, ULBP1, UMODL1, UNC119, UNC5A, UNC5B, UNC5D, UPF3B, UPP1, UQCC1, UQCC5, UQCRH, UROD,
USP22, USP32, USP44, USP51, USP9X, UST, UTF1, UTP11, UTP6, VASH2, VAT1, VAT1L, VCAN, VCP, VEGFB, VENTX, VIM, VRK1, VRTN, VSIG10, VSIG10L, VSIG2, VSNL1, WARS1, WDHD1,
WDR5, WDR55, WDR72, WIPF3, WNK3, WNT3, WNT5B, WSCD1, WWP1, WWTR1, XTBD1, YARS1, YARS2, YBX3, YIF1B, YIPF5, YME1L1, YWHAE, ZC3HAV1, ZDHHC1, ZDHHC4, ZDHHC8, ZDHHC9, ZFP3, ZFP36L2,
ZFYVE9, ZIC3, ZIC5, ZIK1, ZMYND8, ZNF121, ZNF134, ZNF141, ZNF208, ZNF22, ZNF257, ZNF286A, ZNF300, ZNF334, ZNF35, ZNF354C, ZNF418, ZNF419, ZNF43, ZNF449, ZNF462, ZNF483, ZNF502, ZNF512, ZNF516,
ZNF518B, ZNF550, ZNF560, ZNF578, ZNF589, ZNF605, ZNF606, ZNF608, ZNF618, ZNF625, ZNF649, ZNF66, ZNF660, ZNF676, ZNF678, ZNF682, ZNF695, ZNF697, ZNF711, ZNF717, ZNF718, ZNF729, ZNF738, ZNF749, ZNF791,
ZNF792, ZNF814, ZNF827, ZNF829, ZNF853, ZNF875, ZNF883, ZNF90, ZNF91, ZNF93, ZNF98, ZNHIT3, ZNHIT6, ZRSR2, ZSCAN10, ZSWIM6, ZSWIM7, ZYG11A
